Set: Atropine-94 mg/kg in Water-Rat-Liver-3d
Species: Rattus norvegicus
Database: Enrichr library DrugMatrix
Set type: genes differentially expressed in rat or human cells and tissues after a compound
Resource: https://ntp.niehs.nih.gov/drugmatrix/

Up-regulated or higher (350):
Gstt1, Ugt2b15, Ndufb11, Prodh2, Selenof, Mrpl21, Slco2b1, Baat, Rpl10a, Nme3, Ndufa5, Arl1, Hoga1, Pemt, Uso1, Ndufb5, Cdh1, Mrps7, Rab11a, Uqcc2, Cks1b, Mtarc1, Adh1c, Mrpl15, Tmed7,
Pnpt1, RGD1564906, Taf11, Decr1, Shmt2, Prdx2, Mrpl16, Emc3, Gc, Yipf5, Atp5po, Agxt2, Timm8a1, Plaat3, Slc37a4, Pmvk, Rpsa, Rnf181, Gstp1, Idi1, Fasn, Nr1i2, Rps17, Rcbtb2, Fkbp11,
Cdc42, Babam2, Serpina10, Arf5, Gpat4, Use1, Desi2, RGD1563521, P4hb, Apoa2, Lsr, Xirp1, Dcxr, Akr1c14, Ephx1, Vps29, Timm13, Sertad1, Mrps24, Rps6, Urah, Hadh, Ufsp2, Cd3d, Haao,
Pgrmc1, Ddx27, Mrps31, Ppa1, Cnn3, Mrpl53, Cope, Mrps9, Stap2, Mat1a, Psma6, Dph3, Khk, Plau, Snrnp27, Apcs, Selenow, Swi5, Eif3g, Slc38a3, Cib1, Mrpl28, Mrpl18, Psmb7, Herpud1,
Cideb, Washc3, Creld2, Yrdc, Tmem97, Rps10, Adprs, Comt, Mtch2, Snx3, Akr1d1, Hpn, Ebpl, Tmem218, Adtrp, Tmem14c, Cyp2c22, Rcl1, Psmd6, Vps25, Tubb4b, Pdia3, Il1rap, Micos10, Eif2s1,
Fabp7, Serp1, Apoe, Dynll2, Slc6a13, Acaa1b, Polr2g, Timcc, Atp5mc2, Polr2i, Bet1, Rack1, Mterf4, Sdf2l1, Mrpl43, Prlr, Apoa1, Bri3, Lias, Hacd2, Spcs3, Alad, Tnfrsf9, Iah1, Amigo3,
Rbks, Hspa8, Gstm1, Gsta3, C8b, Hspb8, Nipsnap1, Msmo1, Ywhah, Sds, Paxx, RT1-Da, Rbm25l1, Hsd17b2, Rpl18, Cpq, Hprt1, Tyrobp, Mvd, Cltc, Mtarc2, Pdia4, Mbl1, Psmb10, Cbr4, Rbp1,
Thnsl2, Atp6v1c1, Pon1, Hspe1, Ndufb8, Unc50, Rab38, Eif2s2, Psmb3, Creg1, Abcc2, Ndufa3, Copz1, Rpl39, Uox, Pebp1, Cox19, RGD1565157, Otc, Pbld1, Ppp1cc, Ppp1ca, Atp5f1c, Pfdn1, Aifm1,
Copb2, Timm23, C5h1orf210, Mrpl11, Tmem256, Acp2, Mrpl10, Psma2, Rnf5, C9, Usp5, Rpl21, Proc, Gstt3, Psma4, Cyb5b, Mrps11, Srd5a1, C18h18orf32, Rps19, HSD3B, Rpl23, Ltap1, Gtf2b, Ctsf,
Manf, Slc2a2, Adi1, Pop5, Csde1, Gys2, Cstb, RGD1561181, Nme1, Fads1, Fcf1, Cd302, Nsdhl, Pitpnb, Gda, S100b, Ubl4a, Cyp51, Mif, Prdx4, Ttc1, Smim14, Cyb5a, Uxt, Grpel1,
Rps20, Ebp, Gmppa, Ak2, Kansl2, Prkag1, Rdh11, Mrps25, Cisd1, Ndufs7, Gsta2, Sec11a, Acadl, Psma5, Psmg1, Ciapin1, Slc22a7, Dnajc15, Arf4, Calm2, Bzw1, Gadd45gip1, Tmem176a, Rpp14, Fam98a,
Urod, Tmem126a, Wfdc2, Myd88, Glyatl2, Itpa, Tram1, S100a16, Srsf5, Mrpl32, Sod1, Acsl4, Pgam1, Naxe, Mrps12, C4bpa, Dynll1, Nedd8, Cox14, Psme1, Tbca, Cyp7a1, Enpep, Gss, Cox18,
Sub1, Rarres2, Rpl32, Txn1, Gemin6, Lamtor1, Jagn1, Hacl1, Fmo5, Tpd52l2, Cyp2c6, Mpc1, Txndc12, Copz2, Fads2, Ube2b, Sc5d, Rps11, Pfdn5, Acox2, Rab5if, Slc10a1, Osbpl9, Cyp1a2, Snrnp25,
Cyp2a2, Mrpl9, Tprg1l, Dpys, Atp5pb, Rab29, Timm10, Ssr2, Sult2a1, Mpst, Tspan12, Usp18, Selenop, Akr7a3, Sdc2, Rpl6, Jade1, Slc40a1, Mgmt, Nfe2l2, Pold4, Gnpnat1, Mrpl17, Serpind1

Down-regulated or lower (250):
Aadat, Abcb11, Abcc6, Acaa2, Acadm, Acadvl, Acat1, Acox1, Acsl1, Adhfe1, Adora3, Adra2b, Agt, Ahcy, Akap4, Alb, Aldh3a2, Aldh6a1, Amacr, Amfr, Ang, Ankrd13c, Aox1, Apoa5, Apoc1,
Arap1, As3mt, Asgr1, Asgr2, Atp5f1a, Atp5mc3, Atp5mf, Avpr1a, Azgp1, Bach1, Banf1, Bkgd, Btf3, C1qa, C1qb, C1qc, C1s, C3, C5l1, Ca3, Capn15, Ccl6, Cdc50a, Cdo1, Cebpa,
Cela1, Cfi, Chchd3, Chmp5, Chpt1, Chst10, Cib2, Clta, Cmbl, Cmtr1, Col18a1, Copa, Cops2, Cox7b, Cp, Cpb2, Crot, Csad, Csrp1, Cxcl12, Cxcl9, Cycs, Cyp2c11, Cyp2e1, Cyp3a18,
Cyp3a23-3a1, Dapk1, Ddc, Depp1, Dgat2, Dhtkd1, Diaph1, Dmgdh, Dnase1l3, Ece1, Echdc2, Eef1b2, Ei24, Enpp3, Ephx2, Etfb, Ethe1, Faap24, Fabp1, Fahd2a, Fbp1, Fbxo9, Fetub, Fgb, Fmo3,
Furin, Fyttd1, G6pc1, Gamt, Gbe1, Gckr, Ghdc, Glod5, Glul, Gnmt, H1f0, Hadhb, Hao2, Hibadh, Hmga2, Hmgb1, Hnrnpm, Hp, Hrg, Hsd17b6, Hspa5, Ibsp, Icam1, Inhbe, Inmt,
Insig2, Isca2, Itih3, Kcna2, Pnp, Kmt2b, Kynu, Lamp2, Lcat, Ldha, Ldhal1, Lgals8, Lipc, LOC120101643, Lypla1, Mag, Map2k5, Marchf6, Med1, Mgat3, Mgat4b, Mgst1, Mmp2, Mrps5, Msrb1,
Ndfip1, Ndufs2, Ninj1, Nlgn2, Nme2, Nnt, Nop10, Nptxr, Nr1h3, Nrbp2, Nrep, Nudt4, Os9, Osgin1, Pabir1, Pacc1, Papss2, Pcca, Pccb, Pck1, Pdia5, Pecr, Perp, Pex13, Phb2,
Pklr, Plg, Pnrc1, Pon2, Popdc2, Ppcs, Ppp1r3c, Ppp4r3a, Prdx1, Prph, Psmb4, Pts, Pxmp2, Pxmp4, Ran, Rbm39, Retsat, Rida, Rnase4, Rpl10, Rpl12, Rpl29, Rpl35a, Scn4a, Sdf4,
Sdhb, Selenbp1, Selenoh, Selenoi, Serpina3c, Serpina3m, Serpina3n, Serping1, Sert1, Slc16a1, Slc25a30, Slc27a2, Slc38a2, Slpi, Smad5, Smpdl3a, Son, Sparc, Spp2, St3gal6, Stac3, Stmn1, Stt3b, Sult1a1, SULT1C1,
Sult1e1, Sumo3, Tacr1, Tars1, Tgoln2, Tmbim6, Tmem150a, Tmem205, Tpt1, Tsc22d1, Tsku, Tst, Ugp2, UGT1A6, Uqcrc2, Uqcrh, Vdac3, Vegfa, Vmp1, Vps51, Vrk3, Vtn, Wbp1l, Zc3h15-ps3, Zfand6
